Organism: Homo sapiens
Source: KnockTF
Method: differential expression after knockdown or knockout of a transcription factor or cofactor; direction is not given

Most changed genes, in the source's order (500):
TEX14, APOLD1, BAX, ARRDC4, STT3A, SLC6A8, GCHFR, TMEM160, SLC39A7, KCNE4, HSPA2, SERPINI1, THOC6, PHGDH, PSENEN, S100P, ZNF296, NUPR1, PBLD, GPR19, MME, PSAT1, CLK1, MAT2A, SVBP,
MRPL54, SLC7A11, RBMXL1, LOC100190986, TRIM16, EIF4EBP1, IFI6, CASQ2, FSCN1, DSCR8, MALAT1, USE1, LCA5L, PROCR, OPN3, LSR, HEXIM1, AOX1, IRF9, LEAP2, UBE2M, TUFT1, AKR1C3, RFXANK, CCDC92,
PSMC3, FAS, WASHC4, TGIF2, H3C2, ATF4, IFI44L, FOS, ONECUT3, IFI35, SLC16A6, MAP4K3, ATRX, PCYOX1L, ALDH8A1, NBEA, ISOC2, INTS6L, AP1S1, ZNF154, KDM1B, KLHL15, ZSCAN2, TNFRSF11B, QPRT,
ID3, HSD17B6, GKAP1, SLC6A9, RBM4, SYNM, SELENOM, RRAGB, TAF1D, SLC16A7, EPHX1, H2BC17, TAF1A, STIP1, PYDC1, GSTZ1, PLCB4, SNHG32, SERTAD3, ADM, CENPH, HINT3, NSUN6, MRPL28, ASNS,
NEIL2, NPM3, POLR1G, ID1, SMC3, ZNF256, KIF22, DNAJB6, DOLK, EGR2, CAB39L, PTPRT, HSPA1L, TEX28, GNL3L, DYNLRB2, TMEM87B, KAT5, DNAJC17, ZNF682, DYNLL2, MAP3K1, PPIB, LENG1, RASGRP1,
CDC25B, POFUT4, NDUFS2, SLC2A10, CMPK2, TNFRSF12A, GPT2, CFAP119, ENC1, SLPI, DNAJC12, CSTA, PNRC2, CRISP3, CHD1, NEBL, ANXA5, SERP1, SNRNP40, RPL39L, GBF1, CLIC3, ZNF165, ADAM2, HOMER1,
MYPOP, CHCHD6, ZNF468, CLMB, LXN, MGMT, RNF19B, KCNK2, FOXI1, BLNK, DHPS, RGS9BP, SIPA1, KBTBD4, TPK1, GNE, MYH10, DDX43, ANKRD13C-DT, GJA1, BIRC7, ZMYND12, C17orf67, CDR2L, FGFR3,
SPIN1, MPZ, CENPA, ALDH16A1, INPP5E, ERI3, OR14J1, FLNA, CKB, GTF2I, JSRP1, SAXO1, GKN1, ERLIN2, LOC257396, TAB1, LAMP2, MAN2B2, ZNF524, UBE2S, CHST7, NTN4, ALDH3B2, EME2, LRSAM1,
AIP, TNFSF9, MT1X, ABHD15, AGXT2, SYDE2, ZNF35, UBE2QL1, IFIT3, LGALS1, OR10C1, H4C11, NXF1, MGA, ZNF329, SYT1, SRSF6, PKD2, BCL7C, CASKIN2, KIAA1586, PCBP3, DHX9, CIMAP1D, KLHDC3,
SLC16A8, JDP2, SHMT2, MTA1, SLC16A1, C9orf78, ZNF526, JUND, ST6GALNAC4, WDR25, TREM2, GLUL, STRADB, PLPP4, SUPT16H, PRDX5, TRIB3, SCAMP1, DNAJC14, RPTOR, ARSG, FLYWCH2, TLR5, CD2, GYS1,
EIF6, ZNF530, RAD9A, CTF1, NAT9, BANF1, THG1L, LSM2, BSG, FAM171A1, HTR3B, WDR47, GPR87, LNP1, CASP7, EIF5A2, CDT1, DBIL5P, VANGL2, CABYR, EPRS1, GPR137C, KLF10, SLC16A9, NDUFS7,
DCAF12L2, EOMES, ODC1, PRMT7, TIMP2, MED15, SNRNP200, MAP1S, ATP10B, CCDC78, ADGRD2, CALB2, ABCD1, PMF1, UCP2, OXTR, H2BC4, HAUS7, TBL1X, IFNGR2, UGCG, OASL, PRR3, PDZD7, PSG5,
P4HTM, MTPN, THBS4, GIMAP2, VSIG10L, H2AC17, MRPS18A, CALM1, SPDYE2, ASPSCR1, EPDR1, DUSP14, MTCP1, CLSTN1, CAPG, APOE, CHAF1B, FAT1, HBBP1, CDX2, SLC7A1, PTDSS1, GSTO1, WASL, TRMT2B,
F8, SGPP2, GEMIN5, ZNF669, DDIT4, NUBP1, TCHH, ASPM, H4C5, TMEM120A, CA2, MAPK8IP1, LDAF1, PAIP2B, KRT16, COL9A3, RPS6KB1, OR2C1, GSC, RAB35, LRRC47, SGO2, EPPK1, TEAD2, PPP4C,
COX6A2, RRAGA, SS18L1, CBS, UPK3A, DNM1, NCKAP5, SOSTDC1, WIPI1, CIRSR, SCUBE2, DNLZ, HSH2D, ZFP41, RDH10, GOLGA2, CHADL, EXOSC8, GALNT12, CSN3, PFKM, FAM107B, CAMLG, TRMT6, KLF4,
MAPK7, ABHD3, PHACTR2, NARF, EEF1D, MYC, TMCO2, PPP3CA-DT, SHANK1, OR8D2, C5, BCAT2, GAS2L3, WDR5B, ZMAT1, PIGW, DHCR24, LGMN, MRPL27, SGF29, RAVER1, CCR3, CACNA2D2, RASEF, TMEM53,
PUF60, SLC25A45, M6PR, SPSB2, AAMP, RAB9A, LTAP1, CARD6, ZNF442, SECISBP2, PIP5K1A, KPTN, C17orf75, ZSWIM3, DDX25, PPM1B, MAFF, MAD2L2, RTN4RL1, DDAH2, ST20-AS1, CTAGE11P, XAF1, FAM174B, LINC02901,
NKAP, MARK2, WDR18, RPUSD4, MAN1A1, DPY19L1P1, MVD, POMZP3, PEX12, VASN, DBN1, LYPD3, RANGAP1, MANEAL, ZSWIM5, ISX, CPPED1, WDR64, RBBP9, AP3B2, RFXAP, TPRA1, ORM1, LINC01551, BNIPL,
HOMER3, RPGRIP1, KIF24, DIRAS1, IL17C, SARS1, SETBP1, ZNF23, STEEP1, DDX55, ZNF268, ABCG1, FAIM, SLC25A10, TIMM50, RBM39, TTC39B, LPGAT1, PLEKHN1, LSM7, ORMDL2, GPX8, ARMC5, TRAPPC5, CDK5,
SNRPA, ZBTB2, TPTE, ARC, CYP24A1, TRIM23, NUAK1, SOX11, TLCD1, NTN3, COTL1, S100A9, PODNL1, RASD1, TMEM9, GALNT9, MICB, DCPS, TRIB2, GPSM1, NTHL1, NPVF, ANTKMT, ATP6V0A4, PDCD4

Perturbed factor: POLR2A (DataSet_03_213)
